# LJP006 MCF7 24H-QL-XII-47-10

Organism: Homo sapiens
Source: Enrichr library LINCS L1000 Chem Pert
Set type: genes differentially expressed after treatment with a drug or compound
Resource: https://clue.io/

Up-regulated or higher (204):
ABCG1, ABHD4, ADAM28, ADM, AGO3, AIF1, ARC, ASCL1, ATF3, ATP6V1D, AXL, BCL3, BHLHE40, BMP2, BRAP, BRD2, CALCA, CAPN1, CCDC93, CCN1, CCNT1, CD52, CDKN2AIP, CEBPA, CEP350,
CHI3L1, CHORDC1, CLEC2B, COL1A1, CRY1, CSRP1, CSRP2, CXCL8, CYLD, CYTH1, DDIT3, DLX2, DNAJB1, DNAJB4, DUSP1, EFNA1, EFNB2, EGR1, EGR3, EGR4, EMP3, F12, FHL2, FNBP4, FOS,
FOSB, FOSL1, FOXO4, FSCN1, GADD45A, GADD45B, GEM, GPX3, H1-2, H2AC6, H3C10, HBEGF, HCP5, HIVEP2, HLA-DQA1, HMOX1, HSPA6, ICAM1, ID2, IER2, IER5, IFI27, IFRD1, IRF1, IRF7,
IRF9, ISG15, ISG20, JMJD6, JUNB, KCNJ15, KDM2A, KDM3A, KDM5A, KDM5B, KDM6B, KHDC4, KHDRBS1, KLF10, KLF5, KLHL24, KRT17, KRT6A, KTN1, LAMB3, LAMC2, LIF, LMNA, LMO3, LOC100499177,
LYPD1, MAFF, MAP1LC3B, MCL1, ME1, MIR22HG, MLLT11, MSX1, MT1F, MT1X, N4BP2L2, NACA, NDRG1, NEU1, NFAT5, NFKB2, NPC1, NPC2, NR4A1, NR4A3, NUP58, NXF1, ODR4, OSER1, PAN2,
PER1, PLAU, PLEKHB1, PNISR, PPIG, PPP1R15A, PRPF4, PRR7, PRRC2C, PSPC1, R3HDM4, RAD9A, RAP1GAP, RBM25, RELB, RIOK3, RLF, RNMT, RRAGD, RSRC2, RSRP1, RYBP, S100A2, SAT1, SCG5,
SDC4, SFN, SFTPB, SLC2A3, SLC35G2, SLC7A11, SLPI, SNAPC1, SNHG32, SNX11, SOX9, SPAG9, SPINK1, SQSTM1, SRSF11, SRSF7, STAT1, STX1A, TBC1D15, TCEAL2, TENT5A, TEX10, TFE3, TFPI, TGFA,
TICAM1, TIPARP, TMEM45A, TNFAIP2, TNFAIP3, TNFRSF12A, TNIP1, TOMM34, TRA2A, TREM1, TSC22D3, TUBA4A, TUBB2B, TUFT1, TXLNA, TXNL4B, UBXN7, UPP1, USP47, VAMP1, VCPKMT, WSB1, YTHDC1, ZBTB43, ZC3H15,
ZFP36, ZFP36L1, ZMYM5, ZNF165

Down-regulated or lower (124):
- GINS1 (GINS complex subunit 1)
- SERPINA3 (serpin family A member 3)
- GJA1 (gap junction protein alpha 1)
- PUDP (pseudouridine 5'-phosphatase)
- RFC3 (replication factor C subunit 3)
- PAK4 (p21 (RAC1) activated kinase 4)
- DLK1 (delta like non-canonical Notch ligand 1)
- IDH1 (isocitrate dehydrogenase (NADP(+)) 1)
- MAD2L1 (mitotic arrest deficient 2 like 1)
- CCNF (cyclin F)
- CDK1 (cyclin dependent kinase 1)
- PPM1H (protein phosphatase, Mg2+/Mn2+ dependent 1H)
- GNA11 (G protein subunit alpha 11)
- NHERF1 (NHERF family PDZ scaffold protein 1)
- TGFBR3 (transforming growth factor beta receptor 3)
- PSAT1 (phosphoserine aminotransferase 1)
- GABRP (gamma-aminobutyric acid type A receptor subunit pi)
- TMEM109 (transmembrane protein 109)
- MAGED1 (MAGE family member D1)
- TFAP2C (transcription factor AP-2 gamma)
- MAF (MAF bZIP transcription factor)
- OLFM4 (olfactomedin 4)
- UBE3C (ubiquitin protein ligase E3C)
- SLC2A10 (solute carrier family 2 member 10)
- RRM2 (ribonucleotide reductase regulatory subunit M2)
- PLCB1 (phospholipase C beta 1)
- TFF1 (trefoil factor 1)
- TLE1 (TLE family member 1, transcriptional corepressor)
- SOX4 (SRY-box transcription factor 4)
- CKAP4 (cytoskeleton associated protein 4)
- MREG (melanoregulin)
- MME (membrane metalloendopeptidase)
- SYNGR1 (synaptogyrin 1)
- STMN1 (stathmin 1)
- ESR1 (estrogen receptor 1)
- SPTSSA (serine palmitoyltransferase small subunit A)
- GALNT7 (polypeptide N-acetylgalactosaminyltransferase 7)
- SNX10 (sorting nexin 10)
- JCHAIN (joining chain of multimeric IgA and IgM)
- PAXIP1 (PAX interacting protein 1)
- TACSTD2 (tumor associated calcium signal transducer 2)
- MSMB (microseminoprotein beta)
- CEACAM1 (CEA cell adhesion molecule 1)
- NREP (neuronal regeneration related protein)
- SMC1A (structural maintenance of chromosomes 1A)
- ADCY1 (adenylate cyclase 1)
- STS (steroid sulfatase)
- TUBG1 (tubulin gamma 1)
- PRSS23 (serine protease 23)
- SVIL (supervillin)
- CPOX (coproporphyrinogen oxidase)
- NET1 (neuroepithelial cell transforming 1)
- GALNT12 (polypeptide N-acetylgalactosaminyltransferase 12)
- BDH1 (3-hydroxybutyrate dehydrogenase 1)
- TYMS (thymidylate synthetase)
- TCF4 (transcription factor 4)
- MYB (MYB proto-oncogene, transcription factor)
- PPP1R3C (protein phosphatase 1 regulatory subunit 3C)
- COG5 (component of oligomeric golgi complex 5)
- GREB1 (growth regulating estrogen receptor binding 1)
- TST (thiosulfate sulfurtransferase)
- POP4 (POP4 ribonuclease P/MRP subunit)
- KCTD12 (potassium channel tetramerization domain containing 12)
- XBP1 (X-box binding protein 1)
- ZFP36L2 (ZFP36 like 2 zinc finger CCCH-type)
- OAT (ornithine aminotransferase)
- TBC1D9 (TBC1 domain family member 9)
- TFRC (transferrin receptor)
- SRPX (sushi repeat containing protein X-linked)
- CDC42 (cell division cycle 42)
- SEPHS1 (selenophosphate synthetase 1)
- GPD1L (glycerol-3-phosphate dehydrogenase 1 like)
- TSPAN13 (tetraspanin 13)
- ASNS (asparagine synthetase (glutamine-hydrolyzing))
- ARHGDIB (Rho GDP dissociation inhibitor beta)
- GSTA1 (glutathione S-transferase alpha 1)
- NAT1 (N-acetyltransferase 1)
- DPYSL2 (dihydropyrimidinase like 2)
- VTCN1 (V-set domain containing T cell activation inhibitor 1)
- GAS1 (growth arrest specific 1)
- TMX1 (thioredoxin related transmembrane protein 1)
- PLXND1 (plexin D1)
- LTF (lactotransferrin)
- PSD3 (pleckstrin and Sec7 domain containing 3)
- NUP85 (nucleoporin 85)
- NOTCH2 (notch receptor 2)
- KRT19 (keratin 19)
- NR2F2 (nuclear receptor subfamily 2 group F member 2)
- KANK1 (KN motif and ankyrin repeat domains 1)
- JADE2 (jade family PHD finger 2)
- TUBB (tubulin beta class I)
- PXDN (peroxidasin)
- GYG1 (glycogenin 1)
- GATA3 (GATA binding protein 3)
- GLUD1 (glutamate dehydrogenase 1)
- MYOF (myoferlin)
- ALDH1A2 (aldehyde dehydrogenase 1 family member A2)
- EFHD1 (EF-hand domain family member D1)
- MAN1A1 (mannosidase alpha class 1A member 1)
- LMNB1 (lamin B1)
- KAZN (kazrin, periplakin interacting protein)
- FHL1 (four and a half LIM domains 1)
- DAG1 (dystroglycan 1)
- NPY1R (neuropeptide Y receptor Y1)
- CXCL12 (C-X-C motif chemokine ligand 12)
- LRRC17 (leucine rich repeat containing 17)
- GNAQ (G protein subunit alpha q)
- GFRA1 (GDNF family receptor alpha 1)
- LTBP1 (latent transforming growth factor beta binding protein 1)
- POLE2 (DNA polymerase epsilon 2, accessory subunit)
- TMPO (thymopoietin)
- RAB31 (RAB31, member RAS oncogene family)
- MYBPC1 (myosin binding protein C1)
- CCNA2 (cyclin A2)
- MGP (matrix Gla protein)
- ERLIN1 (ER lipid raft associated 1)
- PCNA (proliferating cell nuclear antigen)
- FGFR3 (fibroblast growth factor receptor 3)
- PYCR1 (pyrroline-5-carboxylate reductase 1)
- ZMIZ1 (zinc finger MIZ-type containing 1)
- ABCD3 (ATP binding cassette subfamily D member 3)
- NR2F1 (nuclear receptor subfamily 2 group F member 1)
- NES (nestin)
- TRIB2 (tribbles pseudokinase 2)
